Gene list: CPC013 HEPG2 6H-np-004102-10.0
Species: Homo sapiens
Database: Enrichr library LINCS L1000 Chem Pert
Set type: genes differentially expressed after treatment with a drug or compound
Resource: https://clue.io/

Up-regulated or higher (98):
AAGAB, AAK1, AASS, ACO2, ADH5, ADRA2B, AGO2, ANGPTL2, AP1S1, AQP1, ARIH1, ARSD, ASMTL, ASRGL1, ATP11A, BCR, C11orf71, CA4, CACNG4, CACNG5, CARMIL1, CCDC30, CCDC59, CCL25, CCR9,
CDC40, CEP76, CES2, CFH, CHAC1, CHD8, CHM, CLN8, COMMD8, COQ8A, CPD, CYLD, CYP51A1, DICER1, DKK3, DMWD, DNTTIP2, EIF4B, EN1, EPOR, FAM234B, FGF5, FOXC2, GABRB3, GPR22,
GRIK1, HDAC6, HDC, HDGFL3, HEMK1, HEY1, HNF4G, HOMER2, HSPG2, IDUA, IFT122, ITGB1BP1, ITGBL1, JPT2, KDM3A, KIF5C, LEPR, LSM14A, MARS1, NABP1, NPEPL1, NPHP4, NPR1, OGFRL1, PIP4K2A,
PRCP, PTK2B, PTMA, REEP4, REEP5, SH3BP5, SIGLEC8, SLC14A2, SLC5A6, SRCAP, STX1A, SYK, TBC1D1, TJAP1, UBQLN2, XBP1, XPNPEP2, ZNF783, ZNF787, ZNF79, ZNHIT2, ZNHIT3, ZNHIT6

Down-regulated or lower (47):
- ABCF3 (ATP binding cassette subfamily F member 3)
- ABHD5 (abhydrolase domain containing 5, lysophosphatidic acid acyltransferase)
- ADAMTS8 (ADAM metallopeptidase with thrombospondin type 1 motif 8)
- AMOT (angiomotin)
- ATF7IP (activating transcription factor 7 interacting protein)
- ATP2A3 (ATPase sarcoplasmic/endoplasmic reticulum Ca2+ transporting 3)
- ATP6V1D (ATPase H+ transporting V1 subunit D)
- B3GNT3 (UDP-GlcNAc:betaGal beta-1,3-N-acetylglucosaminyltransferase 3)
- B4GALT7 (beta-1,4-galactosyltransferase 7)
- BMP15 (bone morphogenetic protein 15)
- C2CD2 (C2 calcium dependent domain containing 2)
- CALCRL (calcitonin receptor like receptor)
- CALY (calcyon neuron specific vesicular protein)
- CDH6 (cadherin 6)
- CENPC (centromere protein C)
- COL8A1 (collagen type VIII alpha 1 chain)
- CRISP3 (cysteine rich secretory protein 3)
- CRK (CRK proto-oncogene, adaptor protein)
- DDB2 (damage specific DNA binding protein 2)
- DHRS2 (dehydrogenase/reductase 2)
- DLK2 (delta like non-canonical Notch ligand 2)
- DNAJC4 (DnaJ heat shock protein family (Hsp40) member C4)
- DR1 (down-regulator of transcription 1)
- DRD1 (dopamine receptor D1)
- EEF1D (eukaryotic translation elongation factor 1 delta)
- EML3 (EMAP like 3)
- EVA1B (eva-1 homolog B)
- FGFR1 (fibroblast growth factor receptor 1)
- FLAD1 (flavin adenine dinucleotide synthetase 1)
- GM2A (ganglioside GM2 activator)
- GNG5 (G protein subunit gamma 5)
- GNPAT (glyceronephosphate O-acyltransferase)
- GRK3 (G protein-coupled receptor kinase 3)
- HFE (homeostatic iron regulator)
- MBNL2 (muscleblind like splicing regulator 2)
- MELK (maternal embryonic leucine zipper kinase)
- NIBAN1 (niban apoptosis regulator 1)
- PDPK1 (3-phosphoinositide dependent protein kinase 1)
- PPP1R17 (protein phosphatase 1 regulatory subunit 17)
- PRB1 (proline rich protein BstNI subfamily 1)
- RPL39L (ribosomal protein L39 like)
- SLC35F6 (solute carrier family 35 member F6)
- SMARCA4 (SWI/SNF related BAF chromatin remodeling complex subunit ATPase 4)
- SUGCT (succinyl-CoA:glutarate-CoA transferase)
- TGFB1 (transforming growth factor beta 1)
- TIMELESS (timeless circadian regulator)
- TNFRSF21 (TNF receptor superfamily member 21)
